# BRD-K88378636_withaferin-a_MCF10A_24_h_1.11_um

Organism: Homo sapiens
Source: Harmonizome dataset LINCS L1000 CMAP Signatures of Differentially Expressed Genes for Small Molecules
Set type: small molecule perturbation
Association: gene-small molecule associations by differential expression of gene following small molecule perturbation
Measurement: gene expression by L1000 assay

Increased expression (161):
SULT1A1, AKR1C2, AKR1B10, UCP2, S100A7, GDF15, TPSAB1, H2BC5, EEF1A2, CCN2, ALCAM, SLC2A3, DAB2, SPOCK1, BASP1, DNAJC6, ENDOD1, PTN, RBKS, LBH, SYT1, CDK19, ANO10, SLC16A3, WNT5B,
HACD1, MLLT11, BLVRB, KLF4, MT1X, SLC1A1, APOC1, FADS3, CLU, KCNJ16, FADS1, FTH1, KCNJ2, CORO1A, ORAI3, DST, G6PD, ABHD4, UCHL1, ALDOB, TPD52L1, TNNC1, RGCC, ASS1, SGK1,
PLPP3, GPX2, CES1, ETFB, AOPEP, TMT1A, AVPI1, CXADR, HMOX1, NOSIP, FGG, POR, TXNRD1, 1060P11.3, HOOK2, GATA3, GCLM, CCN1, DNASE2, GAA, MVP, KRT8, H2AC6, KYNU, SQSTM1,
NCF2, STXBP2, LXN, PLIN2, SFN, CYP4B1, APOB, NEBL, DSP, ME1, FGB, ABCG2, PEX11A, DAPK1, SLC7A7, GLS, MYL9, LDOC1, MAP1B, ECM1, DHCR24, TBX3, SAT1, AKR1C3, TFPI,
BMP4, TMEM45A, GPX4, RRAD, AQP3, HMGCL, STC1, FBP1, LTBP2, DNAJB2, ABCC3, RNF128, KLHL24, P4HTM, FCGRT, PBX1, ANKRD13C-DT, SCGB1A1, GLRX, APOE, CFD, KCNMA1, TRIM2, LRP10, MME,
TGFBI, EPHX1, GALC, CTSB, EPAS1, XIST, PRDX1, PAPSS2, ANPEP, ENPP1, NQO1, GSTA1, FOXO4, HTATIP2, H1-2, ALDOC, H2BC12, TPSB2, CDKN1A, COLEC12, CBR3, ADM, CSTA, QPRT, LAMP2,
LGALS3, MCOLN1, SMCO4, AKR1C1, H2BC12L, RARRES1, GPC1, GABARAPL1, PEG10, ALDH1A1, GSTZ1

Decreased expression (70):
- TXNDC9 (thioredoxin domain containing 9)
- G0S2 (G0/G1 switch 2)
- SLC20A1 (solute carrier family 20 member 1)
- RBM34 (RNA binding motif protein 34)
- PLAT (plasminogen activator, tissue type)
- INHBA (inhibin subunit beta A)
- RPL10 (ribosomal protein L10)
- CREB1 (cAMP responsive element binding protein 1)
- PUS7 (pseudouridine synthase 7)
- PSAT1 (phosphoserine aminotransferase 1)
- CDK1 (cyclin dependent kinase 1)
- STMN1 (stathmin 1)
- ITGA6 (integrin subunit alpha 6)
- DBF4 (DBF4-CDC7 kinase regulatory subunit)
- EREG (epiregulin)
- BCL2A1 (BCL2 related protein A1)
- FIS1 (fission, mitochondrial 1)
- LAMB1 (laminin subunit beta 1)
- CA12 (carbonic anhydrase 12)
- TOMM20 (translocase of outer mitochondrial membrane 20)
- VDR (vitamin D receptor)
- CYP51A1 (cytochrome P450 family 51 subfamily A member 1)
- DNM1L (dynamin 1L)
- OAT (ornithine aminotransferase)
- LAMP5 (lysosome associated membrane protein 5)
- SPON1 (spondin 1)
- TFAM (transcription factor A, mitochondrial)
- DKC1 (dyskerin pseudouridine synthase 1)
- DLD (dihydrolipoamide dehydrogenase)
- ENO1 (enolase 1)
- SPINK1 (serine peptidase inhibitor Kazal type 1)
- ACSL3 (acyl-CoA synthetase long chain family member 3)
- MRPS2 (mitochondrial ribosomal protein S2)
- CCND2 (cyclin D2)
- GBP1 (guanylate binding protein 1)
- CDCA4 (cell division cycle associated 4)
- GALNT14 (polypeptide N-acetylgalactosaminyltransferase 14)
- GTPBP4 (GTP binding protein 4)
- IL1B (interleukin 1 beta)
- IGFBP2 (insulin like growth factor binding protein 2)
- NBN (nibrin)
- ZNF22 (zinc finger protein 22)
- HMGCS1 (3-hydroxy-3-methylglutaryl-CoA synthase 1)
- SFRP4 (secreted frizzled related protein 4)
- SCML1 (Scm polycomb group protein like 1)
- PPIF (peptidylprolyl isomerase F)
- CCNA2 (cyclin A2)
- SCGB1D2 (secretoglobin family 1D member 2)
- LBR (lamin B receptor)
- SRSF1 (serine and arginine rich splicing factor 1)
- TOP2A (DNA topoisomerase II alpha)
- CXCL14 (C-X-C motif chemokine ligand 14)
- ASNS (asparagine synthetase (glutamine-hydrolyzing))
- FOXM1 (forkhead box M1)
- CHD7 (chromodomain helicase DNA binding protein 7)
- AREG (amphiregulin)
- ASCL1 (achaete-scute family bHLH transcription factor 1)
- PBK (PDZ binding kinase)
- DUSP6 (dual specificity phosphatase 6)
- RFC3 (replication factor C subunit 3)
- WEE1 (WEE1 G2 checkpoint kinase)
- CCNF (cyclin F)
- CDC45 (cell division cycle 45)
- ATP1B1 (ATPase Na+/K+ transporting subunit beta 1)
- RFC2 (replication factor C subunit 2)
- COPS8 (COP9 signalosome subunit 8)
- QDPR (quinoid dihydropteridine reductase)
- MREG (melanoregulin)
- BLMH (bleomycin hydrolase)
- HS3ST1 (heparan sulfate-glucosamine 3-sulfotransferase 1)
